# Cyclosporin A_H4

Organism: Homo sapiens
Source: Harmonizome dataset Tahoe Therapeutics Tahoe 100M Perturbation Atlas
Set type: drug perturbation
Association: gene-drug perturbation associations by differential expression of gene following drug perturbation
Measurement: gene expression by RNA-seq

Cyclosporin A perturbation in H4 cell line (Tahoe Therapeutics)

Increased expression (100):
COL6A3, NDRG1, STC1, MAP4K4, HDAC9, CANX, FNDC3B, GBE1, VEGFA, ERRFI1, MYH9, ITGA2, FAM13A, TRIO, PLEC, MACF1, SMAD3, HUWE1, KYNU, IGF2BP3, KCNMA1, ANKRD11, FLNA, OGA, PABPC1,
TNIP1, COPA, MAST4, HYCC1, NFE2L1, ASPH, LOXL2, APP, LRRC49, FNIP1, WWTR1, ELL2, ZNF160, AKAP12, ABCA1, COL5A1, EEF2, LPP, NPC1, DSCAM, LOC112694756, ANKRD17, ATP13A3, CEMIP, HIVEP2,
MSN, COPB1, DGKD, PRELID2, CLTC, YEATS2, CD44, PALM2AKAP2, PJA2, BACE2, PLOD2, CALU, HDLBP, PHC3, NEDD4L, EYA1, P4HA1, SEPTIN2, HSPA8, GFPT1, MICAL2, ARHGAP35, DYNC1H1, RAB8B, CD109,
JAK1, ZNF841, FLNB, CALD1, HELZ, KLF7, TFPI, MGAT5, JARID2, CADM1, ACTN1, RFX8, TBC1D22A, TMEM39A, BNIP3L, ANXA2, TXNIP, SBF2, SETD5, ZNF292, TPM3, AHNAK, HNRNPH1, SNX13, MAD1L1

Decreased expression (100):
- FTL (ferritin light chain)
- TMSB10 (thymosin beta 10)
- GAPDH (glyceraldehyde-3-phosphate dehydrogenase)
- VIM (vimentin)
- PTMA (prothymosin alpha)
- FN1 (fibronectin 1)
- RPS6 (ribosomal protein S6)
- RPL35A (ribosomal protein L35a)
- LDHA (lactate dehydrogenase A)
- MT2A (metallothionein 2A)
- POTEF (POTE ankyrin domain family member F)
- TPM4 (tropomyosin 4)
- NUCKS1 (nuclear casein kinase and cyclin dependent kinase substrate 1)
- HSP90AA1 (heat shock protein 90 alpha family class A member 1)
- NALF1 (NALCN channel auxiliary factor 1)
- ENO2 (enolase 2)
- RPS8 (ribosomal protein S8)
- SEMA3A (semaphorin 3A)
- TIMP1 (TIMP metallopeptidase inhibitor 1)
- TPI1 (triosephosphate isomerase 1)
- RPLP1 (ribosomal protein lateral stalk subunit P1)
- ZC3HAV1 (zinc finger CCCH-type containing, antiviral 1)
- SMC4 (structural maintenance of chromosomes 4)
- IGFBP5 (insulin like growth factor binding protein 5)
- SLC7A11 (solute carrier family 7 member 11)
- HLA-A (major histocompatibility complex, class I, A)
- MAP1B (microtubule associated protein 1B)
- ATF4 (activating transcription factor 4)
- EGR1 (early growth response 1)
- RPL28 (ribosomal protein L28)
- HLA-B (major histocompatibility complex, class I, B)
- GNAS (GNAS complex locus)
- HMGA1 (high mobility group AT-hook 1)
- SCFD2 (sec1 family domain containing 2)
- RPS19 (ribosomal protein S19)
- TOP2A (DNA topoisomerase II alpha)
- NLGN1 (neuroligin 1)
- KCNQ5 (potassium voltage-gated channel subfamily Q member 5)
- PDE4D (phosphodiesterase 4D)
- RPL31 (ribosomal protein L31)
- SERPINE1 (serpin family E member 1)
- PFN1 (profilin 1)
- PMAIP1 (phorbol-12-myristate-13-acetate-induced protein 1)
- CBX3 (chromobox 3)
- DEK (DEK proto-oncogene)
- S100A6 (S100 calcium binding protein A6)
- ACTG1 (actin gamma 1)
- RPL12 (ribosomal protein L12)
- RPS5 (ribosomal protein S5)
- RPS16 (ribosomal protein S16)
- ENO1 (enolase 1)
- RPS21 (ribosomal protein S21)
- IFIT2 (interferon induced protein with tetratricopeptide repeats 2)
- CHCHD2 (coiled-coil-helix-coiled-coil-helix domain containing 2)
- SEC61G (SEC61 translocon subunit gamma)
- RPLP2 (ribosomal protein lateral stalk subunit P2)
- EDIL3 (EGF like and discoidin domains 3)
- TIMP3 (TIMP metallopeptidase inhibitor 3)
- RPS20 (ribosomal protein S20)
- CCND1 (cyclin D1)
- RPL36 (ribosomal protein L36)
- CYB5R3 (cytochrome b5 reductase 3)
- BZW2 (basic leucine zipper and W2 domains 2)
- ZNF804A (zinc finger protein 804A)
- ASPM (assembly factor for spindle microtubules)
- ATP5F1B (ATP synthase F1 subunit beta)
- VCL (vinculin)
- IFIT3 (interferon induced protein with tetratricopeptide repeats 3)
- RPL8 (ribosomal protein L8)
- SEMA5A (semaphorin 5A)
- DSTN (destrin, actin depolymerizing factor)
- COL5A2 (collagen type V alpha 2 chain)
- NOP58 (NOP58 ribonucleoprotein)
- TAPBP (TAP binding protein)
- AHR (aryl hydrocarbon receptor)
- B2M (beta-2-microglobulin)
- PRSS23 (serine protease 23)
- RPS3 (ribosomal protein S3)
- CTSD (cathepsin D)
- EIF5B (eukaryotic translation initiation factor 5B)
- SERBP1 (SERPINE1 mRNA binding protein 1)
- RPS14 (ribosomal protein S14)
- SERPINE2 (serpin family E member 2)
- CENPF (centromere protein F)
- HSPD1 (heat shock protein family D (Hsp60) member 1)
- RPL32 (ribosomal protein L32)
- DIAPH3 (diaphanous related formin 3)
- RPL18 (ribosomal protein L18)
- RPS29 (ribosomal protein S29)
- UGGT2 (UDP-glucose glycoprotein glucosyltransferase 2)
- CKAP4 (cytoskeleton associated protein 4)
- RPL11 (ribosomal protein L11)
- IGF2 (insulin like growth factor 2)
- ADM (adrenomedullin)
- S100A9 (S100 calcium binding protein A9)
- S100A10 (S100 calcium binding protein A10)
- RPL37A (ribosomal protein L37a)
- RPL34 (ribosomal protein L34)
- ADAM9 (ADAM metallopeptidase domain 9)
- TUBA1B (tubulin alpha 1b)
